Organism: Homo sapiens
Source: CM4AI KOLF21J CRISPRi Gene Perturbation Atlas, Harmonizome

Up-regulated genes (186):
MEP1B, INSM1, SPRR2A, ZNF366, TF, OVOL3, PYHIN1, SPATA31A1, FGFBP2, ACOX2, OCM, GYPB, NLRC3, MORC1, NR1I3, TXNL1, CCR3, NPAS4, WNT9B, OR2T8, GH2, BARX2, FNDC1, RAB7B, PAK1IP1,
ZACN, FCRLB, TERB1, RIMBP3C, PTGFR, MUC17, RSBN1L, ENPP7, NOTUM, OR10AG1, MR1, GCM2, GALNT5, RASSF10, PGBD2, MZB1, GJD3, EGR2, SPEM1, ARR3, ST18, AMHR2, ZFYVE9, BNIP1, CNTN2,
CDH10, NHLRC1, CRHBP, INPP5B, SSTR5, SIGLEC1, ACER1, CLC, NDST4, TEX12, SERTM2, NEU4, IL23R, DHRS9, NSG2, MARK3, CD80, MUC3A, CPLX3, CHRNA6, SHC4, URGCP, SPAAR, SPINK1, BMP8B,
NR4A1, GABRD, AMER3, TMEM52B, MAGEB1, CD44, DRD4, VSIG10L2, DRD5, MAP3K1, G6PC1, AJM1, PPP1R3G, DDX60, ADGRG1, TRPC5OS, TXNDC8, TRH, RGR, EBF4, MT1A, ASCL1, HYOU1, GC, AQP1,
SMIM45, CFAP144, LPA, DMRTB1, ALDH3A1, GAST, BCAR3, LGALS14, UBD, GOLGA8K, OR10H1, IMP3, AMIGO1, ARHGAP40, NR1D2, SKOR1, MUCL3, ETV3L, CIDEA, TNFSF8, KHDC1L, MAL, ZDHHC23, FAM9B, APIP,
KCTD4, PRB1, GALNT15, UGT1A7, SLC22A24, TM4SF1, RNASE11, PLB1, UBR4, SDS, FYB1, GRAMD4, RAB40AL, OR7D2, CIMIP5, OCM2, LOC122526780, TPH1, PDE4D, KLK11, ROM1, DCLRE1B, OR3A3, ATP5F1E, GFI1,
SYTL3, CIMIP2B, DCUN1D5, H2BK1, RALA, JMJD6, SIGLEC11, N4BP3, DCST1, P2RY11, AMDHD1, CSAG2, APLNR, HPCA, CALHM1, TLDC2, PRSS50, C7, ZZEF1, OR4E2, PGA5, GPR33, CDH17, TMPRSS3, GTF2A1L,
RHEX, ADGRF1, FRK, MBOAT4, CCDC149, TRPV6, NLRP9, CPSF4L, OR56B1, LRRC72, CYP3A7

Silenced gene: TGIF2LY
